Organism: Rattus norvegicus
Source: Enrichr library TG GATES 2020
Set type: genes differentially expressed in rat or human cells and tissues after a compound
Resource: https://toxico.nibiohn.go.jp/english/

Genes (951):
RT1-Db1, Nectin3, Id3, Gsta3, Inhbc, Gnat3, Tubb4b, Xiap, Ppp1r2, Tsr1, Ptms, C1qa, Slc35f5, Isoc2a, Fbxo30, Smagp, Timm21, Arl6ip1, Gck, Cyp2t1, Gpt, Map4k4, Gpatch4, Zfp503, Cd74,
Pdia4, Zdhhc2, Apoa4, Cltb, Mdfic, Fabp7, Spry1, Amotl2, Mapkapk2, Tardbp, Bcl6, Sh3bp5, Map3k3, Ier2, Mims2, Ndufaf4, Gstm4, Cmss1, Sult1e1, Acsl4, Cct8, Cadm1, Cirbp, Ctdsp2, Dab1,
Chka, Csrp1, Hdac2, Igf2bp3, Ackr4, Wee1, Igfbp7, Msi2, Lcmt1, Pttg1ip, Sez6, Ccl6, Gpam, Abhd5, Bst2, Gstm3, Proc, Hsph1, Nfatc4, Slc13a3, Pi4k2b, Mcee, Bckdhb, St6galnac3, LOC100910973,
Ctnnbip1, LOC102554996, Nop2, Celf4, Klf2, Loxl2, Apon, Pde5a, Rangrf, Fam110a, Il4r, Msmo1, Eef1akmt2, Pabpc4, Vamp4, Chek1, Kynu, Eid2, Trim24, Caprin2, Galnt2, Ptprf, Hao2, RT1-Ba, Mtmr7,
Rac2, Fdps, Clec4a3, Bloc1s1, Adrm1, Por, Dpy19l3, Ipo11, N4bp2, Gsta4, Hes1, Pth1r, Pfkfb1, St8sia3, MUP8, Ipp, Elac2, Col3a1, Cfd, Zwint, Col6a1, Rcan2, Atp11a, Ppp1r3b, Slc22a7,
Pxdc1, Prim1, Il17ra, Slpi, Cib2, Serpina4, Prps1, Xpo4, Tmem97, Aplnr, Slc15a2, 1700020N01Rikl, Foxh1, Pdgfrb, Plpp3, Cryl1, Lepr, Atp5if1, Abcc6, Pck1, Cpd, Mgme1, Gulo, Fam20c, Gaa,
Zyx, Kiaa0040, Neu2, Cd63, Asl, Mycbp2, Cldn10, Keap1, Anxa3, Spc24, Tent5c, Pitrm1, Psmc6, Dmgdh, Arpc4, Hsd17b10, Papss2, Aldh1b1, Pygl, Crppa, Yars2, Tmem219, Ehd3, Pld4, Ugt2b1,
Heatr1, Pon2, Insig2, Arpp19, Bdh2, Col6a3, Serpinf2, Slc22a30, Nrep, Rab4a, Pold2, Nrg1, Obp3, Scd, Plekhf1, Mbl1, Ppp2r5c, C11h21orf91, Nav2, Slc35e3, Coro6, Sri, Tfrc, Tecpr2, Fbn1,
St6galnac4, Vipr1, Cxcl12, Eif4ebp3, Slc25a23, Nol3, Cemip, Sec11c, Gys2, Spg7, Csf1r, Tkfc, Psmd12, Stab2, Tk1, Zfp189, Angel2, Mfsd11, Pdk4, Afg3l2, Entpd5, Cep57l1, Osbpl8, Lysmd4, Nucb2,
Slc16a1, Zfand2a, Capns1, Abcc2, Rhbdf1, Slc45a3, Coq8a, Tpst1, St8sia1, Mrps27, Cd163, Oplah, Qprt, Gbp2, Tom1l2, Cyp2c13, Mrpl49, Mgst2, Arl16, Rbm48, Bmf, Dapk2, Selenbp1, Ak4, Akr1b10,
Dap, Ccdc80, Rasgef1b, Krt18, Ubxn2a, Cnksr3, Bdh1, Abhd4, Cyp4f4, Plxnd1, Sec22a, Ier5, Epm2aip1, Vps37b, Hexim1, B2m, Prodh1, Egln3, Cyp3a9, Dennd2a, Txnip, Psmc4, Clip2, Rexo2, Acox2,
Hsdl2, Acp2, Dele1, Ipo5, Dstl1, Acp3, Ppl, Afp, Sigirr, Agxt, Islr, Sdf2l1, Aqp7, Marcks, Thop1, Hao1, Pigc, Slc17a4, Pdhx, Mtrf1l, Rt1-ec2, Cdc50b, Kif26b, Hspa13, Acy3,
Carhsp1, Gsr, Plk2, Ctsd, Polr3g, Zmiz2, Zscan5b, Unc5cl, Edc3, Aadac, Nqo1, Prdx6-ps2, Golm1, Aldh1a7, Nrbp2, Lrp5, Ecpas, Tnfrsf9, Stip1, Slc38a3, Ceacam1, Ctla2a, Sh3gl3, Ankrd33b, Anpep,
Asgr1, Setd4, Il1a, Ctsh, Olfml3, Stac3, Qrsl1, LOC102555644, Clec4f, Mup4l1, Foxo3, Npas2, Klhl25, Cebpz, Nupr1, Ecm1, TCPM1, Olr59, Pter, Ggt1, Cask, Myocd, Prkaca, Abcb1a, Nectin2,
Csrp2, Tet3, Pik3c3, Ccng1, Osgin1, Lgalsl, Aamdc, Akr7a3, Slc10a2, RT1-Da, LOC102555400, Cyp3a2, Tmem37, Apmap, Zpr1, Acss2, Txnrd1, Arf5, Hsp90ab1, Pklr, Sult2a6, Cela1, Cyth3, Dsc2, Cyp3a18,
Ldha, Cog3, Cd300a, Rcan1, Fggy, Ptprb, Ugcg, Mgp, Akr1b15, Enpp1, Cops9, Masp2, C8a, Prlr, Pxdn, Slc13a5, Synpo, Pccb, Agpat3, Cyp26a1, Lox, Gpld1, Crybg2, Adgrl1, Synj2,
Coq10a, Eprs1, Plekhb1, Trim2, Fpgs, Slc9a2, Gchfr, H6pd, Psmd14, Prtg, Lamp2, Phf6, Mif, Pctp, Nr3c1, Sectm1b, Lima1, Ostn, R3hdm2, Icoslg, Mylk, Plin3, Krt87, Foxn3, Elovl5,
Adamts7, Slc4a4, Rdh5, Myo1b, Vamp7, Spin2b, Akr1c3, Tusc3, Plin2, Glyatl2, Gipc1, Nnt, Ano7, Cyfip2, Paqr7, Edem1, Gramd2b, C3h11orf96, Psmc5, Hacl1, Lims2, Tatdn3, Itgb5, Antxr2, Smtnl2,
Zdhhc23, Pmepa1, Ugt2a1, Xylt2, C10h1orf35, Xpo1, Trim36, Antkmt, Dab2ip, Htatip2, Cystm1, Ugdh, Polr1e, Slc25a13, Adamts1, Tmsb4x, Gclc, Gclm, Mcm6, Yipf1, Coro1c, Pmm1, Id4, Unkl, Prcp,
Mybl1, Efna5, Slc28a2, Abcc4, L3hypdh, Nudt16l1, Hspd1, Acsm2, Pld1, Anapc11, Serpina11, Sema4g, Ca8, Spag9, Psmd2, Tmem144, Fkbp2, Cyp1a2, Abcg2, Mtap, Ca5a, Srsf9, Prmt7, Apom, Ca3,
Rab30, Gdf15, Prkab1, Sec63, Fbxo6, Tmx4, Igfbp3, Smc2, Bdp1, Ets1, H1f0, Ivd, Mif4gd, Snrpa1, Slc25a15, Adora2b, Fam89a, CBM2, Pank3, Htra1, Aimp2, Abcc3, Pelo, Luc7l1, Ndufv3,
Snap29, Nt5e, Agtr1a, Mcm4, Fcgrt, Hspb8, Ubl4a, Sqle, Cpt1a, Alas1, Tm2d3, Mdh1, Slc39a8, Angptl3, Slc44a4, Ephx1, Stab1, Sik2, Ablim1, Dusp1, Slc46a1, Tmem47, Ube2s, Ctf1, Lipc,
Fdx2, LOC100909684, Col1a2, Dnm1l, Nploc4, Sdc2, Wapl, Creg1, Adgrf5, Paqr9, Nap1l1, Fgf1, Smarca5, Mtfr1, Psma5, Slc25a25, Apol9a, Tcf7l2, Aldh1l1, A2ml1, Gfra1, Leprot, Cited2, Gna12, Phgdh,
Gckr, Cimap1b, Xk, Extl1, Abcb10, Pdcl3, Atxn2, Ehbp1, Gprc5c, Ddx18, Sesn2, Mmp2, Klf3, Sema3c, Cmtm6, Iars1, LOC134484068, Ccdc107, Rtp3, Enpp2, Tmem184c, Psmb7, Zfhx3, Atp2b2, Sat2,
Nsun2, Aifm2, Foxp1, Me1, Ece1, Tnfsf13, Bhlhe40, Ttyh3, Cyp8b1, Sec14l2, Adh4, Psma1, Ipo4, Ddx21, Psma4, Slc22a19, Adtrp, Arhgap12, Stra6l, Rpp14, Sult1c2a, Ptger3, Abca8a, Ptprm, Slc35b2,
Dpyd, Glrx2, Hlcs, Kat2b, Ghitm, Apex1, Snx24, Fnip2, Csrnp1, Arhgef28, Rapgef5, Cstpp1, Cyp4a8, Adh1c, Adh7, Zfp90, Amy1, NUDT10, Ppp2r1b, Sec22b, Ifitm1, Poteml2, Nup153, Cyp2d3, Srxn1,
Fbxo46, Tle3, Tpst2, Rarres1, Colec11, Psmc2, Tgm1, Ces1e, Cdh17, Nhsl3, Smim14, Acsm3, Cyp2j4, Slc31a2, Slc6a6, Adh1-ps1, Tm7sf2, Sgk1, Mreg, Bcl6b, Inhba, Susd4, Slc29a1, Trub1, Isoc1,
Gpat4, Slco2a1, Eid1, Tyms, Trim37, Rmp24, Ube2e3, Slco2b1, Eml4, Rnf144b, Adipor2, Slc6a12, Tmem123, Tm4sf4, Rarres2, Agmat, Comtd1, Slc17a3, Apaf1, Nfib, LOC100911627, Phtf1, Brd4, Plcxd2, Tsc22d1,
Snx10, Zfp266, Pla2g12a, Cd48, Ttc36, Lpl, Reep6, Rnf144a, Aadat, Pigu, Gstm7, Rangap1, Elovl6, Sult1c3, Mrpl47, Col18a1, Ca1, Ppfibp1, LOC501038, Slc26a1, Lrtm2, Gstt3, Gcnt4, Slc17a1, Psmg2,
Enc1, Rprm, Ndc1, Cldn25, Slc43a1, Cd68, Rnase4, Sorl1, Gnmt, Kif21a, Cd1d1, Sbk1, Mrps18b, Sparc, Abhd1, Bbox1, Chd1l, Mmd2, Parp1, Ssr3, Rb1, Angptl6, Laptm5, Cyp2d4, Fchsd2,
Inhbe, C5h1orf50, Arhgap24, Ero1b, As3mt, Wipi1, Bptf, Surf4, Ccnd1, Wbp1l, Mgat4b, Hdac6, Gdf11, Zfp367, Cyp1a1, Ahsa1, Omd, S1pr1, Ypel3, Adgrg2, Vangl1, Xpot, Lifr, Golt1a, Raph1,
Eri2, Cct6a, F5, Msx2, Hsd11b1, Rwdd2b, Cpq, Skil, Cacybp, Kdm7a, LOC102550606, Wdtc1, Chpt1, Ocel1, Slc14a2, Atf5, Cct2, Ptn, Cavin2, Cfhr4, Mlec, Mrc1, EIF3J1, G0s2, Hyal3,
Cyp2a1, Popdc2, Rnf19b, Dlgap1, Ccn4, Dut, Slc25a48, Cct4, Stk16, Serinc3, Isoc2b, Taf4b, Cdc42ep4, Hebp2, Idi1, Lhfpl1, Ppp2r5e, Ncoa7, Arfgef2, Acot4, Tmem247, Flvcr2, Ypel2, Wwc3, Hsd17b6,
Nr2f2, Cyp2a2, Bud23, Hibch, Agmo, Dyrk2, Lrrc51, Wwc1, Cavin3, Lect2, Aldh1a1, Asb13, Psma7, Tspyl4, Erp44, Gucy1a1, Pkig, Rtn4rl1, Ca2, Coq10b, Tmem63b, Tp53inp2, Atxn1l, Nim1k, Etfdh,
Rragd, Irx1, Crem, Oaf, Cpt2, Cyp51, C1qb, Slco1b2, Pik3c2g, Got1, Cmya5, Gas5, Psmd13, Snx11, Chordc1, Cideb, Fcna, Gstt1, Rpa2, Gadd45g, Gask1b, Cops8, RT1-S3, Gart, Acat2,
Atrn, Foxa3, Gnai3, Nox4, Slc25a33, Slc66a2, Chmp4c, Cc2d1b, Ipo7, Ifngr1, Acyp2, C1qc, Fam13c, Xrcc6, Mrps2, LOC102554026, Zfp68, Asgr2, Ptprs, Ifi27l2a, Dusp6, Hcst, Copg2, Fxyd1, Gna14,
Gucy1b2, Sds, Ugt2b34l1, Tomm70, Gpx2, Smim24, Trmt10a, Akr1b7, Usp14, Tgfbi, Ulk2, Zfp455, Phlda3, Arih1, Fmo5, Zfp422, Smtn, Ppp1r14a, Dsg2, Mdm2, Tpm4, Slco1a6, Ppcs, Fgl2, Lrp1,
Vcf1, Rad17, Pcmtd1, Maf1, Znrf2, Fkbp8, Psma2, Anxa7, Optn, GM20498, Rbpms, Nt5dc1, Afm, Nradd, Slc48a1, Cux2, Ppdpf, Amacr, Hdhd3, Slc13a4, Slc37a4, Abcc8, Slc22a8, Gldc, Ctps1,
Mcrip2

Gene set: 14d FT
